OR10Z1 knockdown 96h A549
Homo sapiens, Enrichr library L1000 Kinase and GPCR Perturbations

Set type: genes differentially expressed after knockdown, knockout, mutation or overexpression of the named gene
Resource: https://clue.io/

Up-regulated or higher (300):
AAK1, ABO, ACVR1B, ADRB1, AFF1, AKAP5, ALDH1L1, ALX4, AP3D1, APAF1, ARFGEF2, ARHGAP26, ARHGEF12, ARSD, ATP9B, AVPR1A, B3GALT1, B3GALT2, BRSK2, C5AR2, C8orf44, CA5B, CACNA1E, CACNA1G, CADM3,
CAPN11, CAPN2, CAT, CCDC121, CCDC40, CDC14A, CDH20, CDK13, CDK17, CDKL5, CDON, CEACAM3, CEP295, CFAP68, CFAP70, CHRM3, CIITA, CMA1, CNOT4, CNR1, CNTN2, CNTNAP3B, COQ4, COQ8B, CSHL1,
CYP2R1, CYP7A1, CYSLTR1, CYSLTR2, DCSTAMP, DCX, DDX42, DESI1, DLG3, DLGAP4, DNAJC28, DPYSL4, DRD1, DRD2, DSTNP2, EDN3, EEA1, ELOA2, ELP6, ENTREP2, EPB41L4A-DT, EPHB2, EPM2A, ERAP1, ETV3,
EVI5, EXOSC1, FAM163A, FAM224A, FBXL12, FBXL18, FBXO38, FBXW10B, FCF1, FCGR1A, FGF18, FKRP, FLT4, FMO6P, FN3K, FRK, FRYL, FSCN2, FSTL4, GADD45A, GBX2, GDF15, GHRHR, GLI2, GLRA1,
GLT8D2, GNRH1, GP9, GPATCH2L, GPLD1, GPR22, GPR32, GPR68, GRM8, H4C13, H6PD, HBP1, HCG4B, HCN4, HEATR1, HECW1, HES2, HEYL, HNRNPA3, HNRNPA3P1, HOXD11, HRH4, HS3ST3B1, HSPA4, IFT54,
IGHV5-78, IL25, IL4R, IMPG1, ITPR1, ITSN2, JPH3, JRKL, KBTBD2, KCNA6, KCNN3, KCNQ4, KCNV1, KHDRBS3, KIAA0087, KIAA0319, KIAA1654, KIR3DS1, KIR3DX1, KLHL22, LCOR, LCT, LGALS8, LMX1B, LOC100130741,
LOC100131298, LOC100507164, LOC284244, LRRC41, LRRC8B, LRRTM2, LUZP1, MAGEB3, MAPK4, MAPRE2, MATN1, MATN3, MC3R, MFSD12, MID1, MPIG6B, MROH9, MTRF1, MYCNOS, MYCT1, MYH15, MYL9, MYO7B, MYT1, N4BP1,
NABP1, NCKIPSD, NCOA2, NCR2, NEUROG1, NEUROG2, NEUROG3, NFRKB, NPFFR1, NPHP1, NPY2R, NR2C1, NYX, OBSCN, OR2B6, OR2J2, OR3A1, OR7C1, OR7E19P, P2RY4, PAK1, PBOV1, PDE12, PDE6B, PDGFB,
PDIA6, PHLPP1, PIK3R3, PLA2G12A, PLA2G4A, PLXND1, POMT1, POU4F3, POU6F2, PPARD, PPIAL4A, PPP4R2, PPY, PRDM10, PTPRO, RGS11, RGS6, RIMS2, RNF39, RREB1, RRP12, RXFP3, RYR2, SCRN3, SETD6,
SIK2, SKIL, SLC2A11, SLC2A6, SLC38A7, SOX30, SPAST, SPATA2L, SPATA31F2P, SRR, SSH3, SUMO4, SYN2, TAAR5, TACR1, TACR3, TAS2R3, TAS2R9, TBX1, TBX5, TCP10L3, TECPR2, TESPA1, TK2, TLL2,
TMEM177, TMEM212, TMEM63A, TNFRSF10D, TNN, TNNI3K, TRAPPC6A, TRIM52, TRPC3, TSPAN9, TSSK1B, TTBK2, TTTY2, TULP2, TXNIP, TXNRD2, UBE2B, UBR2, UCP1, ULK1, USP46, VENTXP1, VPS53, WASHC4, WNT3,
XIAP, YIPF4, ZFTRAF1, ZNF112, ZNF214, ZNF221, ZNF223, ZNF224, ZNF225, ZNF234, ZNF254, ZNF322P1, ZNF345, ZNF407, ZNF440, ZNF442, ZNF460, ZNF510, ZNF549, ZNF613, ZNF614, ZNF623, ZNF7, ZNF749, ZNF814

Down-regulated or lower (300):
AARS1 ABCA2 ABCB7 ABCB8 ABI1 ACADS ACE ADIPOR1 ADTRP AKR1A1 AKR7A2 ANAPC1 ANGEL1 ANKMY1 AOC4P APCS APPL2 ARFGAP2 ARHGEF11 ARHGEF5 ARK2N ASB1 ASB13 ASF1B ATP2A1
ATP5F1B ATP5PO BIN3 BIRC5 BLMH BOLA1 BTN1A1 BUD31 C11ORF48 CACNG1 CACTIN CCDC57 CCDC86 CD248 CDC20 CDC25B CDCA8 CDK16 CDK20 CDK2AP2 CHPF CHRNA6 CLIP1 CMC2 CNOT9
COA7 COPG1 COPS6 COX10 COX8A CPS1-IT1 CRYBG2 CUBN CUTC CWF19L1 CYP2A7P1 CYP3A7 DCAF11 DCAF15 DCTN2 DDX39A DDX50 DDX51 DDX54 DNAJC22 DPAGT1 DRG1 E2F1 EEF1G EFCAB14
EIF2B1 EIF2B2 ELAC2 ENTPD2 EPHX3 ERCC2 ETV1 EXO1 EXOG FAM110D FAM111A FAM86B1 FAU FBRS FBXL15 FCN2 FLJ13224 FOXO3 FRG1 FTSJ1 GABRR2 GALK2 GAPDH GARS1 GCC1
GCH1 GDF5 GJB1 GLUD2 GMEB1 GPD2 GPN1 GPR135 GRPEL1 GRTP1 GYPB HAX1 HGH1 HLA-E HMBS HMGB3P1 HMGN5 HPRT1 HPS4 HRC HSPA9 HTR5A HTRA2 IGLL1 IL17RC
ISCU JADE3 KATNA1 KCNC2 KDM1A KHK KIF5C KIFC1 KLHL12 KLHL3 LAMA2 LARP4 LIG3 LIPC LOC100507284 LPCAT3 LRRC20 LRRC23 LSM1 LSM2 LSM3 LSM4 MAGEH1 MAP1A MAP7D3
MECR METTL2B MICU1 MIOS MKRN1 MKS1 MLEC MOGAT2 MRM1 MRPL12 MRPS18A MS4A6A MTMR14 MTO1 MUL1 MUS81 NAALADL1 NADK NCOA1 NDE1 NEK7 NFKB2 NKX6-1 NOP2 NOP56
NOS3 NRF1 NTSR1 NUP93 OGG1 OPRL1 OR5I1 OR7E36P P2RY10 PAGR1 PANK4 PCDHA3 PCF11 PDCD2 PDLIM2 PDSS1 PECR PHGDH PIK3C2G PKMYT1 PLA2G15 PLIN2 PLSCR1 POLA2 POLDIP3
POLG POLM POLR2A PPIB PPP3CB PREP PRPF18 PRR16 PRRC2A PRSS3 PTPN12 PTTG3P PYGL PZP QSER1 R3HDM1 RAB3IL1 RAC2 RAD9A RBP3 RCAN1 RETREG2 RND1 RNF123 RPL13A
RPL15 RPL30 RPL39 RPLP0 RPS10 RPS20 RPS27 RPS29 RPS6 RPS6KB1 RPSA RXRG S100A4 SCFD1 SDHB SEPHS1 SERP1 SETD1A SHBG SIRT7 SLC1A6 SLC6A15 SLC6A6 SLC9A5 SMG6
SMUG1 SNRPA1 SNRPB SNU13 SNX27 SP3P SPCS1 SPEF1 SPTLC2 SREBF2 ST8SIA5 STAMBP SURF2 SYDE1 TADA3 TCF3 TEX261 THOC1 THRAP3 TIAL1 TMEM14B TMEM39A TNPO2 TNS2 TOM1
TP53TG5 TPT1 TRAIP TRMT11 TTC23 TTC4 TUBA3D TWNK UBR7 UPF3A UVRAG VGLL3 WASF2 WDR12 WDR74 YBX3 ZMYM3 ZNF239 ZNF282 ZNF3 ZNF384 ZNF408 ZNF668 ZNF783 ZSWIM8
